Organism: Homo sapiens
Source: Enrichr library L1000 Kinase and GPCR Perturbations
Set type: genes differentially expressed after knockdown, knockout, mutation or overexpression of the named gene
Resource: https://clue.io/

Up-regulated or higher (300):
SRCAP, FOXJ2, TMEM106C, ACVR1B, ADGRV1, BRSK2, AP4E1, GAD2, MTOR, MTNR1A, TP53AIP1, DSTYK, GPC1, FAM215A, SUPT7L, SOCS2, TRIM26, SETDB1, MCM3AP, CSRNP3, RPS6, RPL7, ZNF695, SEC14L3, ZBTB7C,
KCNK1, ZSCAN12, ABL1, KPNA5, C2orf42, AFF2, DIAPH2-AS1, HINFP, PTCD2, KLHL9, CUL4A, ARMC8, AXIN1, ITM2B, PSMC5, AGTR2, UBE2D1, RAG2, CLCA4, BMP8B, ARHGAP25, CDC14A, TRPC3, ZC3H3, NPBWR2,
DECR1, PCDH11Y, TPT1P8, TLL1, MAU2, COX10, DYNC2H1, BBS7, EMC1, KCNJ14, OR1F2P, ALAS1, SMAD5-AS1, RNF40, PAX4, LMO4, SERPINA1, FOXE3, BIN3-IT1, GUCA1A, SPIN2A, RPLP1, SLC25A30, GOSR1, ABCC9,
NOS2, YIPF4, PDZD2, ZKSCAN8, N4BP2L2-IT2, PTPN21, SPTB, ZNF7, DNAJC16, CPEB3, PDE12, SIRT4, SLC25A14, NFE2L2, ERMAP, PKDREJ, ZBTB33, CASP2, RPL37, TET3, SPI1, BUB1B, PRMT8, LAMC2, BMP8A,
PRPSAP2, CTAGE11P, ZNF471, SCN2B, ALX4, EN1, OSGIN2, SLC12A6, ADGRE3, LIM2, KANK1, RNF41, RAB2A, H1-6, DAB1, VCPIP1, IBA57, TRIB1, ZNF473, RPS13, ZNF287, TLX3, VPS11, HGC6.3, MTRF1L,
TAP2, SOBP, CASP9, H4C4, RPS27A, B3GALT1, SEMA4F, PAPOLG, SPAM1, ZNF484, FBXO11, JPH3, CCT5, FZD9, DBT, TNK1, VPS54, HIF1A, RPL41, TPT1, ITGB1, DEPDC5, THPO, ADRA1A, PUS7L,
PPBPP2, MCPH1, ABTB2, MGP, ARSB, TRMT2A, PEX16, ATN1, RBMXL2, C5AR2, COL11A2, KIAA1654, KCNJ13, OR2J3, EEF1G, LCMT2, CCDC177, RANBP10, STRN3, HR44, SLC25A42, PRO2012, FOXN1, SSTR5, AQR,
MDM2, YTHDF3, POU3F3, MAGOH2P, YTHDC2, IL36G, RPS24, CEACAM4, MGC2752, NSG1, IER3IP1, THAP11, CHRNA10, FAM76A, PIK3CG, JAK3, SSTR1, EPB41L4A-DT, ICMT, ZNF609, BRAP, KDM4C, RBM39, ZBTB48, KIR3DL1,
DNAJC28, PTPRJ, UBC, MUSK, ADAMTS20, THAP9, RBM48, SIK2, SLC9A8, FBXO21, TIPRL, DLX4, RUNX2, TAS2R8, MYO3A, GRM5, TNFRSF4, BRD7, SUPT5H, FLJ20712, AOC4P, LOC100093698, TKFC, POLM, NUDT7,
FCGR1A, TRIM10, LINC01963, RAP1GAP, PTHLH, ZNF780B, CROCCP3, KCNMB3, ERC1, CACNA1G, NPTX2, DDR1-DT, LARGE1, RAB7A, ST7L, TNNI2, GRM7, ZNF343, ZFTRAF1, KPNA6, NRF1, LATS1, BPY2, CAMTA2, HOOK2,
PARVA, MDM4, ERC2-IT1, ZCCHC4, SP2, BAIAP2L2, GRIP1, EPM2A, DDX42, PRDM9, INPP5J, GRID2, NUDT9, TAF6L, WRNIP1, ERCC2, MED18, ITGAM, CACNA1C, IST1, ITPK1, POLR2A, ABCD2, FAM204A, ARID1A,
CHD9, TBC1D22B, H2BC3, GPR75, RRH, UNC93A, ZNF675, METTL4, PLA2G2F, ZBTB6, CA5B, FBXO38, PLA2G15, CREBBP, CNTLN, RAD52, MCF2, DRD3, MAPK4, BTNL2, NIPAL3, ANKH, CHRM5, PFKFB2, GCM1

Down-regulated or lower (300):
SUOX, EIF4EBP1, EHMT1, GLP1R, CCDC57, SLC9A3, BIRC5, ADAM18, FAM66D, UNC5C, RALA, B3GALT4, TUBA3C, DPYSL4, F2RL3, C14ORF56, POU6F1, CSTF2, MTNR1B, NIN, HTR5A, UBE2D4, APAF1, BCKDHB, MUC8,
FAM13C, TK1, CEP70, MAPK8IP1, NSD3, RPL31, PREX2, IFT25, S1PR2, GTPBP1, SOX1, CEP250, ASIP, PAK4, ADAMTS7, MRPS34, MCM3AP-AS1, FOXRED2, EFCAB11, ILF3, ARNT2, CFAP70, MEPE, FZR1, BCL2L10,
KCNA4, GFER, TULP1, RGR, PSPN, TWF2, IGHG1, EIF3J, KRT35, KRTAP1-3, PDLIM4, GSTT4, NME8, MLL4, KCNJ5, CHAF1A, KRT3, C1orf159, KCNH4, IGF1R, CCDC85B, ATP2B3, GPR135, COTL1, MTHFR,
SCAND2P, CYLC1, SLCO1A2, CHRNB3, ABRAXAS2, CRYGC, SLC30A3, LAT2, MVB12B, FAF1, BEND5, GMPPB, KLHL36, MAP2K5, LDHAL6B, GDE1, NIPSNAP1, RPA2, CHEK2, ROS1, NF2, CAMK4, TSR3, SDHA, ERO1B,
PLCB2, CXCR6, MNMIP1, GEMIN7, PHLDB1, SS18L2, KLHL22, GPRIN2, MRPL35, PRPS1L1, SNCB, CEACAM3, CPLANE2, MRE11, SLC4A2, PTPN1, LIMK1, CLDN11, RREB1, RPGRIP1, MEOX2, DEGS1, TFDP3, OR7A10, ERN2,
TSPY1, NUP62, OXA1L, KIF24, STUB1, PMS2P1, CCDC28B, SIRT5, DEFA4, KLHL1, LDHB, PSG11, CIITA, DRD5, CENPI, MRPS16, HTRA2, SLC2A8, OPRM1, HFE, AFF3, ZMIZ1, GJC2, TUBGCP2, TBX6,
PDCD2, ATP6AP2, RDH8, DTX2P1-UPK3BP1-PMS2P11, TFAP4, KLF17P1, DDIT4, CAMK2G, ACSM1, PADI1, EP300, DNM1, CCDC40, BAHD1, FSHR, MGAT5, LOC100272228, ADAM20, FIRRM, CRYBA2, NOL10, RPS10, LOC730227, SDHB, ULK4,
PEAK1, SLC16A5, TMEM151B, EXT1, SCARB1, B9D1, RBMS2, SCAP, PDX1, NDUFA9, LUZP4, GUCA1B, INSRR, MC3R, HCG4B, PDE6A, MTMR8, GJA8, GJA1, ARHGDIB, PNLIPRP1, FLG, GIPR, XRCC6, PSMB6,
VN1R1, CPA1, PCSK6, RPL7A, PRUNE1, DKFZP434A062, DTNB, SLC35C1, GJB1, MEN1, GEMIN8, CDKL5, MMP17, IGH, TNPO3, CTTN, ICAM3, CACNG1, NPPA, PADI3, TYW2, ADAM19, LSM4, CTDP1, SLC11A2,
WDR59, AVL9, HMGXB3, MAP6D1, NCAPH2, RND3, SPOCK1, ATAD3A, DRG2, TP53BP2, ERMP1, NRG2, PHF7, LMAN1L, PLAAT2, PDIA5, FGF23, CDC20, SPAG11A, PCNA, ZNF197, BMP3, ZMYM3, HSD17B10, POLL,
NR6A1, CABP1, YIPF2, LPGAT1, SPATA31C2, XCR1, LOC100287483, OGFR, KLF12, KIAA0586, CT62, TCOF1, SNRNP200, LOC100288594, PSMD7, RFC4, SEPTIN6, DGCR11, HEMK1, OCLM, COL19A1, DDX47, ELAC1, ZNF174, DUSP3,
GP6, MYCBP, AKAP4, ADAM17, UPF3B, PRAMEF11, OR2H2, ANKS1B, TEDC2, RPL23AP53, RANBP3, PLA2G4A, ZNF507, MAST2, ELOVL6, LOC100127886, PCYT1B, LMTK1, POP5, LOC441601, ZNF358, HLA-DOA, GEMIN2, MAGEB4, BUB1

Gene set: CHEK2 knockdown 96h A375
